Perturbed factor: TP63 (DataSet_03_282)
Organism: Homo sapiens
Source: KnockTF
Method: differential expression after knockdown or knockout of a transcription factor or cofactor; direction is not given

Most changed genes, in the source's order (500):
SMC4, NUF2, SPC25, MUC15, SGO1, NEK2, IL1B, DEPDC1, KRTAP19-1, KIF18A, IFT122, RAD51AP1, FAM111B, MAD2L1, ANAPC10, HNMT, AKR1C3, TACC3, ECT2, IMPA1, NDC80, CENPF, PDE7A, ASPM, ARHGAP11A,
FBXO5, DAPL1, EMP2, PIK3R1, SKA1, VGLL1, ESCO2, SPARC, PPIL2, TTK, CRABP2, DUSP6, AKR1B15, ATAD2, DTL, CEP55, SNORD116-27, NUSAP1, MND1, TOP6BL, CNOT10, HMGB2, CENPK, TOP2A, BUB1B,
SASS6, DDX11, UBE2T, ALG10, MMP19, NCAPG, LMNB1, CENPO, ERP27, USP28, KIF14, RBL1, DLGAP5, KIF20A, PRR11, CLSPN, RRM2, HJURP, PARP1, PRIM1, CKAP2L, SPIN3, GDPD2, DEFB103A, TBR1,
IMPA2, CHURC1, ARHGAP11B, SSX2IP, CDKN3, DBF4, MKI67, KIF24, CLXN, ADAM15, PLK4, SEMA3C, TPX2, FBXO16, ACACA, CCNB1, PAIP2B, MSH2, DBF4B, E2F8, TRIM34, SOX13, OMA1, PRG4, KIF4A,
MELK, VSNL1, LANCL1, CENPE, MIR140, FANCI, CWF19L1, IL20RB, KIF23, EFCAB10, UBE2C, CDCA2, TSPAN14, C4orf46, CEP152, PRKACB, GAPT, FIRRM, PLA2G10, IGFBP3, TCP11L2, ANLN, CDC6, CPM, MASTL,
BRIP1, CA5B, ITGB3BP, PEG10, SHCBP1, NFIB, CCDC38, KIF20B, KIF11, KPLCE, ACSL1, H2BC14, SNORA70E, ZDHHC2, SKIL, MIR9-1, KLHL8, LGALS1, ERCC6L, SH3BGRL2, ZWINT, WDR76, DLX5, ELOVL6, EED,
DTX3, GBP1, GCNT2, RFC5, CTDSPL2, MMS22L, BBOX1, TTC32, HMGN5, TUBB, RIMOC1, CBLL1, PDIK1L, ASCL2, ZNF528, EOMES, SNORA70C, DSG1, LRRC18, PBK, CEACAM1, CASP14, FANCB, KGD4, POSTN,
GALE, MMP1, H3C3, CCNA2, EXOSC9, RASSF9, BCL6, LDHC, AFMID, CCNL1, SLC7A11, HMMR, ZNF680, RAD51, EXPH5, OCLN, GBP2, DSC1, MME, C18orf54, TSPAN13, KRT1, RERG, CPLX4, KNL1,
STIL, SPC24, SNORD7, XRCC2, RFC4, XIST, FARP2, CCDC126, ZCCHC8, METTL6, PLS1, C6orf136, CCDC66, ALG10B, GINS1, DIS3L, BTBD10, RAD54L, EXO1, CCNE2, DMAP1, GPRASP2, PRSS16, CCDC77, AURKA,
GFM1, DHX38, GEN1, FIGNL1, NMU, TAF6, GRXCR2, SLITRK4, HBG2, MAK16, KIF15, RFC3, GPAM, CENPN, BNIPL, CRYBA1, MANEA, ZNF573, FZD3, CCDC138, MPZL1, POLQ, ZNF184, CDKN1B, ZWILCH,
PCBD2, CDC20, ZSCAN5B, VAV3, CHEK2, CDCA8, FEZ2, SLC37A3, NIBAN1, XDH, CRTC3, SPINK9, TNFRSF21, ITGB1BP1, GEMIN4, ATP7A, SPRR2G, BRCA2, ZNF300, SAXO6, NSUN6, MCM10, MAL2, CYB5D1, NEDD4,
OMP, HSPA1L, GSTA3, GTF2H2C, PRC1, SMC2, ATAD5, CLU, POLD3, CENPH, TMEM123, TMPRSS2, NAT10, CFAP92, ATG4C, OBI1, CHEK1, NUBPL, ARRDC3, SNORD75, POLR3G, GLRX2, NUP107, GSTM4, HMGN3,
TTC4, CDCA7L, HMGCL, EEF1E1, CASP8AP2, SPTLC3, ANGEL2, RPTN, BUB1, RNASE7, H2BC4, ZNF385B, RPGRIP1L, GARNL3, TP63, TSPAN15, ALPK1, TRAFD1, OXR1, KLF8, CENPQ, DIAPH3, ACAD8, CENPA, H1-1,
ATP2A1, CCNB2, MED1, PRTFDC1, TCP10L, KRT13, SNORA23, PRPF38A, GDF15, BPHL, GCA, TFB2M, ZFYVE21, TTC5, CWH43, SNORD45B, LRRC69, PRDM1, KIAA0232, EIF4EBP1, SPINK6, MCM8, CCDC34, GBP3, TRIP13,
ZNF214, STMN1, NUP160, MMP9, HPRT1, NCAPG2, RUMY4, WDR73, TASP1, PARP2, RAD54B, ANKRD13C-DT, SGPP2, LXN, FKBP5, RTKN2, PREPL, WASF3, FRK, OSGEPL1, ZDHHC21, AURKB, CEP15, FANCD2, LIN9,
TTLL5, RAB25, NEIL3, TTF2, ZNF227, FIBIN, FOXM1, USP37, RACGAP1, LMNB2, DEPDC4, IFTAP, PIGU, BRD8, MIR183, RFC2, POLA2, TMEM14A, CCDC74B, WDHD1, CEP57, CRABP1, SUV39H2, TIMELESS, ALG14,
EFNA5, SULT1E1, LIAS, NAA15, BANP, CDH8, TUBD1, NADSYN1, ACP6, KBTBD4, FAM47E, ANKRD22, SNORD38A, DEGS1, DONSON, LIMD1, MIR301A, HAT1, TROAP, SLF1, PHGDH, MTF1, E2F6, SMPD4, COL5A2,
ARHGAP42, GLCE, HAUS1, TTC23, CCDC60, KRT9, AKR1B10, LZTFL1, GPNMB, COQ3, CYP3A7, ANGPTL1, MCM6, NVL, CCDC80, CDC7, TPST1, ZNF514, NR2C2AP, MIRLET7G, C5orf34, CDK1, VRK1, ZFP91-CNTF, ATF6B,
TOPBP1, GSTA4, GGT1, GPN3, USP45, IFT52, GTPBP8, CCDC121, THADA, NFIL3, ANP32E, FBXL3, FKTN, EPCAM, MYBL2, NUFIP1, RAPH1, RPP40, EXOSC8, GCLC, FKBP7, HELLS, MORN2, TK2, L1TD1,
SNORD115-30, ITPR2, CKS1B, ZC4H2, PUS3, SGMS2, AGPS, OAS1, APCDD1, ZNF134, GSTM2, PANK1, MAPK7, FRMD5, H3C8, LRRN3, KIF2C, ELF2, OR5A2, SLC27A3, PLAC8, DTYMK, ERBB3, BLM, KLRK1
